Gene set: CPC001 VCAP 24H-aminogenistein-10.0
Species: Homo sapiens
Database: Enrichr library LINCS L1000 Chem Pert
Set type: genes differentially expressed after treatment with a drug or compound
Resource: https://clue.io/

Up-regulated or higher (5):
AZI2 OXA1L PSMC6 CHD8 CLPP

Down-regulated or lower (10):
- ISG20 (interferon stimulated exonuclease gene 20)
- CUL9 (cullin 9)
- CCNC (cyclin C)
- KLK10 (kallikrein related peptidase 10)
- NCKAP1 (NCK associated protein 1)
- TAFAZZIN (tafazzin, phospholipid-lysophospholipid transacylase)
- KATNA1 (katanin catalytic subunit A1)
- KDM4C (lysine demethylase 4C)
- MEAK7 (MTOR associated protein MEAK7)
- INPP5D (inositol polyphosphate-5-phosphatase D)
